Set: LJP009 A375 24H-GSK-1059615-10
Species: Homo sapiens
Database: Enrichr library LINCS L1000 Chem Pert
Set type: genes differentially expressed after treatment with a drug or compound
Resource: https://clue.io/

Up-regulated or higher (117):
HERC6, SQSTM1, PRKCSH, PRAF2, H1-0, NPIPA1, FMOD, IRS2, GABARAP, TPP1, TAF10, GAS1, MAN1A1, DNAJB2, ISG20, OGT, AIM2, CHI3L1, SERINC3, PSPH, C11orf21, TESC, SLC25A14, HDLBP, SCD5,
LOC399491, TENT5A, RPL36, LETMD1, ABCC3, ARFIP2, LOX, WDR45, ITPRID2, COPA, SRPX, SLC2A10, BEX1, CD55, TPD52, XK, HDAC6, STK26, RCN3, ATF4, MX1, GUSBP3, CRISP3, KDELR3, R3HDM2,
FOXD1, WDR13, TIPARP, LAMA3, TXNIP, RNF144A, MINDY1, GOLGB1, TTC3, CTSK, KYNU, CTDSP2, TCN1, WDTC1, CEACAM6, TSPAN8, KCNN4, EIF4B, SEC31A, COPG1, NOP53, CCNG2, CTSE, CITED1, OAS1,
CALCOCO1, IFI44L, GSDMB, POLD4, ERBB3, ARHGEF2, NUPR1, RABAC1, GOLGA8A, XYLT1, FAM8A1, GFUS, NPAS2, FAT1, JUND, OS9, CREB3L1, DDX17, STX1A, CCPG1, LGR5, SYT11, IDS, RSAD2, UFM1,
TFF1, FOXO4, MFAP5, BHLHE41, KDM5B, DYNLT3, SSR4, NEAT1, DDIT3, RPL31, FAM50A, ITGBL1, CYP1B1, PNKP, CEBPB, MZF1, DNAJC12

Down-regulated or lower (99):
TIMM8B, NREP, AK4, HOPX, KRT5, PBK, ZMYM2, TMEM109, TRIM14, CCN1, NME1, CD9, GINS1, TACSTD2, SEPHS1, PTGDS, TYRP1, ACTR2, HPGD, LMNB1, SNRPB, EFEMP1, ZNF22, TACC1, H4C3,
GPX3, IGL, NXT1, SRGN, IFITM3, CCNA2, LMO4, ADIRF, GINS2, FABP5, CKB, IGHM, CYP4B1, PXDN, GATM, PDAP1, HES1, ID3, DEFB1, SNRPG, STMN1, CBX1, S100A4, DNAJB1, BCHE,
ANXA1, CCND3, CSTA, HMGB1, CD320, TUSC3, AMIGO2, IGFBP7, CTSC, SFN, CYB5A, SORL1, AASDHPPT, SPARC, SNRPE, CKS2, POLE2, GTF2A2, ARHGDIB, PGK1, HSPA1A, NUSAP1, ACAT2, PODXL, TYMS,
FERMT2, S100A8, HSPB8, S100A10, RIN2, MLLT11, PUDP, PEA15, AP1S1, C7, CTNNAL1, S100A2, CDC42, KRT1, S100A9, TFRC, PLPPR1, SGK1, TUBG1, BPHL, GPM6B, CTSH, FSCN1, HSPB1
